BRD-K39345836_-666_A375_6.0_h_10.0_um
Homo sapiens, Harmonizome dataset LINCS L1000 CMAP Signatures of Differentially Expressed Genes for Small Molecules

Set type: small molecule perturbation
Association: gene-small molecule associations by differential expression of gene following small molecule perturbation
Measurement: gene expression by L1000 assay

Increased expression (47):
1060P11.3, ABHD4, ATF3, CHI3L1, CHI3L2, CLU, CTSL, CXCL8, DIO2, DNAJB1, ECM1, FCGBP, FGFR2, GCLM, GPM6B, HBB, HMOX1, HSPA6, IFI27, IRF9, JUN, KLF4, KRT19, KRT6A, LOXL2,
MMP11, MT1X, MUC4, NQO1, NRIP1, NTRK2, PKP1, PLIN2, PLPP3, S100A7, S100A8, S100A9, SAT1, SEL1L3, SFN, SLURP1, SPRR1A, SPRR3, SQSTM1, STC2, TXNRD1, UPP1

Decreased expression (16):
- ALCAM (activated leukocyte cell adhesion molecule)
- AMIGO2 (adhesion molecule with Ig like domain 2)
- CCND1 (cyclin D1)
- DMD (dystrophin)
- ERBB3 (erb-b2 receptor tyrosine kinase 3)
- FILIP1L (filamin A interacting protein 1 like)
- GNAS (GNAS complex locus)
- HLA-DQA1 (major histocompatibility complex, class II, DQ alpha 1)
- KPNA2 (karyopherin subunit alpha 2)
- NIBAN1 (niban apoptosis regulator 1)
- PLN (phospholamban)
- RGS5 (regulator of G protein signaling 5)
- TFPI2 (tissue factor pathway inhibitor 2)
- TFRC (transferrin receptor)
- TGFBR2 (transforming growth factor beta receptor 2)
- TSPAN8 (tetraspanin 8)
